GALK1
Homo sapiens, Enrichr library LINCS L1000 CRISPR KO Consensus Sigs

Set type: genes differentially expressed after knockdown, knockout, mutation or overexpression of the named gene
Resource: https://maayanlab.cloud/sigcom-lincs/#/Download

Up-regulated or higher (244):
ABCB1, ADGRA3, ADRA2A, AGT, AHR, AKAP7, AMACR, AMBP, APMAP, AQP1, AQP3, AR, ARB2A, ARMCX6, ARPC4, ATG2A, ATP5F1E, ATP6AP1, ATP8A1, AVL9, BAD, BIK, BIN1, BIRC2, BTBD3,
C1QB, CAB39, CADM1, CCNB1, CD320, CD36, CDH2, CDK17, CGA, CHIC2, CHKA, CHMP4A, CHN2, CKS2, CLDN3, CLEC7A, CLGN, CLU, CNNM3, COXFA4, CPB1, CPE, CPS1, CST3, CST7,
CXCL14, CYFIP2, CYP2A6, DACH1, DEPTOR, DHCR7, DLK1, DNAJB14, DYNC1LI2, ECE1, EFNB2, ENC1, ENPP1, EPB41L4B, EPHA4, EPHX1, ESR1, EXOC3, EXPH5, FABP1, FADS2, FAM162A, FAXDC2, FKBP10, FOSL2,
GALNT1, GALNT6, GLIPR1, GNAS, GNG11, GPR18, GPR183, GRIA2, GTPBP8, HMGB3, HMGCS2, HSDL2, HSPA2, IGFBP2, IGFBP4, IL1R1, IL20RA, IL6R, ING3, INPP5A, IRAK1, IRX5, ISG15, ITGAV, KCND3,
KCNE4, KIF5B, KMT5B, KRT18, LAPTM4B, LGR4, LGR5, LMAN2L, LONP2, LRP2, LRRC17, LSM5, MAD1L1, MANSC1, MAP4K4, MAP7, MARCKSL1, MATN2, MBP, MCF2L, MFAP3L, MGAT4A, MINK1, MLLT11, MTMR2,
MYCL, MYLIP, NAV2, NCALD, NDP, NDUFB2, NNMT, NOTCH2NLA, NR2F1, NSDHL, NUSAP1, ODC1, OLFM4, ORC4, OXTR, PCP4, PDGFD, PDPK1, PEG3, PFDN4, PHACTR2, PIGT, PIK3R1, PIP, PLEKHB1,
PLOD2, PLXNC1, PON2, POR, PPFIA1, PPIF, PPM1H, PPP2R5E, PRKACB, PROM1, PRPF40A, PSMD14, PUF60, PURA, PVALB, QPCT, QPRT, RAB1B, RAB32, RAI2, RAP1GAP2, RAP2A, RETREG2, RGS1, RNASE1,
RNF167, RUNX3, S100P, SAMSN1, SC5D, SCAND1, SCGB1D2, SCGB2A1, SCGB2A2, SELENOP, SERPIND1, SETD6, SLC20A1, SLC22A4, SLC25A11, SLC25A13, SLC30A1, SLC39A8, SLC44A4, SLC46A3, SLCO1B3, SMARCA1, SMC1A, SNAP29, SNRPG,
SORL1, SOWAHC, SPINK4, SRD5A1, ST6GALNAC5, STAG2, STARD7, SYNJ2, TCEAL1, TCTA, TENT5A, TFF3, TFPI2, TGFBI, TIMM8B, TM4SF1, TM7SF2, TMEM123, TMEM126B, TMEM131, TNFAIP3, TOX3, TRIM44, TSN, TUBA4A,
TUBB4B, TXNDC9, TYROBP, UBL3, UBR4, UBR7, UCP2, UGT2B28, VCAM1, VDAC1, VEGFA, WT1, XYLT1, YAP1, YTHDF1, ZBTB10, ZBTB18, ZBTB38, ZNF331

Down-regulated or lower (241):
ACTA2, ACTG2, ADH1B, ADM, AEBP1, AHNAK, AIDA, AK2, AKR1B10, ALDH1A3, ALDOB, ANGPT2, APOD, APOL3, ARG2, ARHGEF10, ARID5B, ARNT2, ASS1, ATF3, ATF4, ATP1A1, ATP6V0A4, BPGM, BPHL,
C1R, C1S, CA12, CA2, CA9, CALML3, CAPNS1, CASP10, CAV1, CAV2, CCN2, CD200, CD40, CD44, CD59, CDC42SE1, CDK14, CFD, CFH, CHIT1, CHRDL1, CHST15, CIAO3, CKAP4, CLDND1,
COCH, COG5, COL15A1, COL6A1, COX7A1, CRABP2, CRCT1, CRELD2, CRK, CRYBG1, CSRP2, CSTA, CTDSPL, CTSK, CXCL10, CXCL9, CYP1B1, CYP26B1, CYP27B1, DAPK1, DCN, DDIT4, DEPP1, DKK1, DLST,
DNAJA1, DPYD, DRAM1, EAF2, EFEMP1, EMC2, EMCN, EMP1, EXT1, EZR, FABP4, FABP5, FAM3C, FEZ1, FKBP11, FKBP4, FLI1, FLT1, FN1, FXYD2, FXYD3, FXYD5, GABBR1, GABRP, GBP2,
GIMAP4, GIMAP6, GLTP, GNPTAB, GPRC5A, GRB7, GSDMB, GSPT2, HILPDA, HNRNPA0, HOXB7, HSPA1A, HSPA8, ID3, IFI27, IGSF3, IL15RA, INAVA, IPO7, IRF1, IVNS1ABP, JCHAIN, KDM5D, KIFAP3, KRT13,
KRT14, KRT15, KRT17, KRT5, LAD1, LAMA4, LAMP3, LAMTOR5, LMO4, LPL, LTA4H, LTBP2, MAL, MDFIC, MDK, ME2, MEF2C, MGP, MIA, MME, MMP11, MNAT1, MXRA5, MZB1, NCF2,
NCK1, NID1, NPEPL1, NRN1, NT5E, NUDT11, NUDT2, OGT, PAPSS2, PBX3, PCOLCE2, PCSK1N, PDE4B, PENK, PI3, PIEZO1, PKP1, PMM2, PODXL, POLE2, POSTN, POU2AF1, PWP1, RAB1A, RAB25,
RADX, RARRES1, RBBP4, RBM3, RCAN2, RGCC, RHCG, RPL14, RSL1D1, RTCA, S100A2, S100A7, S100A8, S100A9, SAV1, SCN3A, SDC1, SERPINB3, SERPINB5, SERPINB9, SET, SIRPA, SLAMF7, SLC1A1, SLC7A7,
SMCO4, SNAPC3, SOD2, SPATS2, SPINK1, SPRR1A, SPRR1B, SPRR3, STOM, SULF1, SULT1C2, TAGLN2, TBC1D31, TBL1XR1, TFAP2C, THBS2, TIMP3, TKT, TM4SF4, TMED9, TMEFF1, TMEM45A, TNFAIP2, TNFSF10, TPM2,
TRAM1, TRAPPC3, TSPAN8, TYMP, UBB, UBE2J1, UBXN7, UCHL1, UMOD, UQCRC2, WNK1, XPO7, YBX3, ZFP36L2, ZNF207, ZNF277
